BRD-A77824596_FLUOCINOLONE ACETONIDE_A375_6.0_h_10.0_um
Homo sapiens, Harmonizome dataset LINCS L1000 CMAP Signatures of Differentially Expressed Genes for Small Molecules

Set type: small molecule perturbation
Association: gene-small molecule associations by differential expression of gene following small molecule perturbation
Measurement: gene expression by L1000 assay

Increased expression (63):
- 1060P11.3
- AARS1 (alanyl-tRNA synthetase 1)
- ADAM10 (ADAM metallopeptidase domain 10)
- AKR1B1 (aldo-keto reductase family 1 member B)
- ARNT2 (aryl hydrocarbon receptor nuclear translocator 2)
- BASP1 (brain abundant membrane attached signal protein 1)
- BHLHE40 (basic helix-loop-helix family member e40)
- CALD1 (caldesmon 1)
- CALM3 (calmodulin 3)
- CD24 (CD24 molecule)
- CD40 (CD40 molecule)
- CTNND1 (catenin delta 1)
- CXADR (CXADR cell adhesion molecule)
- CXCL13 (C-X-C motif chemokine ligand 13)
- DBN1 (drebrin 1)
- DDIT4 (DNA damage inducible transcript 4)
- EHBP1 (EH domain binding protein 1)
- ENPP2 (ectonucleotide pyrophosphatase/phosphodiesterase 2)
- ERBB3 (erb-b2 receptor tyrosine kinase 3)
- FBXL12 (F-box and leucine rich repeat protein 12)
- FGFR2 (fibroblast growth factor receptor 2)
- FLNA (filamin A)
- FN1 (fibronectin 1)
- HLA-DQA1 (major histocompatibility complex, class II, DQ alpha 1)
- ID1 (inhibitor of DNA binding 1)
- IGFBP7 (insulin like growth factor binding protein 7)
- JADE2 (jade family PHD finger 2)
- JAG1 (jagged canonical Notch ligand 1)
- KLF9 (KLF transcription factor 9)
- KRT13 (keratin 13)
- KRT15 (keratin 15)
- KRT7 (keratin 7)
- LAMA4 (laminin subunit alpha 4)
- LAMB1 (laminin subunit beta 1)
- LDLR (low density lipoprotein receptor)
- MAOA (monoamine oxidase A)
- MARCKS (myristoylated alanine rich protein kinase C substrate)
- MEST (mesoderm specific transcript)
- MFN2 (mitofusin 2)
- MLLT11 (MLLT11 transcription factor 7 cofactor)
- MME (membrane metalloendopeptidase)
- MT1E (metallothionein 1E)
- MT1F (metallothionein 1F)
- MT1X (metallothionein 1X)
- MUC4 (mucin 4, cell surface associated)
- NFIL3 (nuclear factor, interleukin 3 regulated)
- NFKBIA (NFKB inhibitor alpha)
- OSBPL10 (oxysterol binding protein like 10)
- PDLIM5 (PDZ and LIM domain 5)
- POU2AF1 (POU class 2 homeobox associating factor 1)
- PTPRK (protein tyrosine phosphatase receptor type K)
- RGS5 (regulator of G protein signaling 5)
- RPS4Y1 (ribosomal protein S4 Y-linked 1)
- RTN2 (reticulon 2)
- SFRP1 (secreted frizzled related protein 1)
- SLC1A1 (solute carrier family 1 member 1)
- SORBS2 (sorbin and SH3 domain containing 2)
- SOX11 (SRY-box transcription factor 11)
- TFAP2B (transcription factor AP-2 beta)
- TGFBR2 (transforming growth factor beta receptor 2)
- TIMP3 (TIMP metallopeptidase inhibitor 3)
- TSC22D3 (TSC22 domain family member 3)
- ZFP36L2 (ZFP36 like 2 zinc finger CCCH-type)

Decreased expression (75):
- ANXA1 (annexin A1)
- AP3S1 (adaptor related protein complex 3 subunit sigma 1)
- ARG1 (arginase 1)
- ATP2B1 (ATPase plasma membrane Ca2+ transporting 1)
- ATP6V0E1 (ATPase H+ transporting V0 subunit e1)
- BBOX1 (gamma-butyrobetaine hydroxylase 1)
- BNIP3L (BCL2 interacting protein 3 like)
- CCNE2 (cyclin E2)
- CCNH (cyclin H)
- CETN3 (centrin 3)
- CLDN3 (claudin 3)
- CLGN (calmegin)
- CRABP2 (cellular retinoic acid binding protein 2)
- CSRP2 (cysteine and glycine rich protein 2)
- CXCL14 (C-X-C motif chemokine ligand 14)
- CXCL8 (C-X-C motif chemokine ligand 8)
- DACH1 (dachshund family transcription factor 1)
- DHRS2 (dehydrogenase/reductase 2)
- DKK1 (dickkopf Wnt signaling pathway inhibitor 1)
- EFHD1 (EF-hand domain family member D1)
- ESR1 (estrogen receptor 1)
- FBLN5 (fibulin 5)
- G0S2 (G0/G1 switch 2)
- GALNT6 (polypeptide N-acetylgalactosaminyltransferase 6)
- GATM (glycine amidinotransferase)
- GCA (grancalcin)
- GGH (gamma-glutamyl hydrolase)
- GSTM3 (glutathione S-transferase mu 3)
- H4C3 (H4 clustered histone 3)
- HAL (histidine ammonia-lyase)
- HERC5 (HECT and RLD domain containing E3 ubiquitin protein ligase 5)
- HSDL2 (hydroxysteroid dehydrogenase like 2)
- IER3 (immediate early response 3)
- IFI27 (interferon alpha inducible protein 27)
- IFIT1 (interferon induced protein with tetratricopeptide repeats 1)
- IGFBP3 (insulin like growth factor binding protein 3)
- LAGE3 (L antigen family member 3)
- LAMC2 (laminin subunit gamma 2)
- LGALS3 (galectin 3)
- LYRM1 (LYR motif containing 1)
- MAN1A1 (mannosidase alpha class 1A member 1)
- MBP (myelin basic protein)
- MCUR1 (mitochondrial calcium uniporter regulator 1)
- MFAP4 (microfibril associated protein 4)
- MOCS2 (molybdenum cofactor synthesis 2)
- NGRN (neugrin, neurite outgrowth associated)
- NIBAN1 (niban apoptosis regulator 1)
- NTRK2 (neurotrophic receptor tyrosine kinase 2)
- OAS1 (2'-5'-oligoadenylate synthetase 1)
- PCOLCE2 (procollagen C-endopeptidase enhancer 2)
- PCSK6 (proprotein convertase subtilisin/kexin type 6)
- PHYH (phytanoyl-CoA 2-hydroxylase)
- PIP (prolactin induced protein)
- PROM1 (prominin 1)
- PRPS2 (phosphoribosyl pyrophosphate synthetase 2)
- PTN (pleiotrophin)
- RAB4A (RAB4A, member RAS oncogene family)
- RAPGEF5 (Rap guanine nucleotide exchange factor 5)
- RGS2 (regulator of G protein signaling 2)
- RPL37A (ribosomal protein L37a)
- RPS11 (ribosomal protein S11)
- RRAGD (Ras related GTP binding D)
- S100A12 (S100 calcium binding protein A12)
- SFN (stratifin)
- SKP1 (S-phase kinase associated protein 1)
- SLC39A8 (solute carrier family 39 member 8)
- SLPI (secretory leukocyte peptidase inhibitor)
- SORL1 (sortilin related receptor 1)
- SPARCL1 (SPARC like 1)
- TARBP1 (tRNA guanosine 2 -O-methyltransferase TARBP1)
- TEX30 (testis expressed 30)
- TSPAN5 (tetraspanin 5)
- TSPAN7 (tetraspanin 7)
- TSPAN8 (tetraspanin 8)
- TUFT1 (tuftelin 1)
